# 9hr phenacetin

Organism: Rattus norvegicus
Source: Enrichr library TG GATES 2020
Set type: genes differentially expressed in rat or human cells and tissues after a compound
Resource: https://toxico.nibiohn.go.jp/english/

Genes (1257):
Aass, Abca1, Abca8a, Abcb1a, Abcc2, Abcc8, Abhd10, Abhd13, Abhd15, Abhd5, Acbd5, Acer2, Ackr5, Aco2, Acot2, Acsm2, Actn1, Acyp1, Acyp2, Adamts5, Adamts7, Adamts9, Adgre1, Adgrf5, Adgrg6,
Adh4, Adra1b, Adss1, Afap1l1, Aff4, Afp, Agap3, Agpat2, Agxt, Aif1, Aig1, Akap5, Akip1, Akirin1, Akr1b1, Akt2, Alad, Alas1, Alcam, Aldh1a3, Aldh1l1, Aldh1l2, Aldoa, Alg10, Alkbh3,
Alkbh7, Amacr, Anapc7, Angptl2, Ankrd17, Ankrd33b, Ankrd46, Anks4b, Anxa3, Ap1s2, Ap1s3, Ap3b1, Ap3m1, Ap3s1, Aplnr, Apol7a, Appl1, Aqp8, Aqp9, Arf2, Arfgap3, Arfgef2, Por, Arhgap21, Arhgap26,
Arhgap35, Arhgap42, Arhgap6, Arhgdib, Arih2, Arl2bp, Arl4a, Arl6ip1, Armc1, Armc9, Arpc1b, Arrdc3, Arrdc4, Arsa, Asb8, Asf1a, Asl, Aspg, Ass1, Atad3a, Tat, Atg12, Atg4d, Atl2, Atp11c,
Atp1b1, Atp6v0e2, Atp6v1b2, Atp6v1h, Atpaf1, Atrx, Atxn7l1, Avpr1a, B4galt1, B4galt5, Baiap2, Bank1, Bbox1, Bbs9, Bcar1, BCL2A1A, Bcl2l11, Bcl6b, Bdh1, Bet1l, Bfar, Bhlhe40, Bin3, Blcap, Bloc1s2,
Bmal1, Bmf, Bmp2k, Bola3, Brd10, Btbd2, Bzw2, C10h17orf100, C13h1orf115, C1galt1c1, C1h11orf24, C1h19orf48, C20h6orf136, C2h1orf162, C2h5orf22, C4h2orf68, C5h1orf210, C7h19orf25, C7h8orf33, Ca8, Cabcoco1, Cald1, Capg, Caprin2, Card19,
Carhsp1, Cars1, Casp1, CBM2, Cbx1, Ccar1, Ccdc117, Ccdc86, Ccdc91, Ccl4, Ccl9, Ccnb1, Ccnb2, Ccnd1, Ccnd2, Ccng1, Ccng2, Ccny, Ccnyl1, Cct8, Cd24, Cd38, Cd47, Cd5l, Cd68,
Cdadc1, Cdc37l1, Cdc42ep4, Cdip1, Cdk2ap2, Cdkn1a, Cenpk, Cenpw, Cept1, Cers6, Cfd, Cflar, Cggbp1, Cgnl1, Chac2, Chchd3, Chchd7, Chd9, Chka, Chmp1b, Chordc1, Chpt1, Ciao3, Ciapin1, Cirbp,
Cisd3, Cks1b, Cks2, Cldn10, Cldn25, Cldn3, Clec4a2, Clic4, Cln5, Clock, Colq, Clpx, Cluh, Cmpk2, Cmtm3, Cnksr3, Cnn3, Cnot6l, Coa5, Coa7, Cobl, Cobll1, Coq10b, Coq8a, Corin,
Cotl1, Coxfa4l3, Cpap, Cpn1, Cpt1a, Cpt2, Cptp, Crat, Crcp, Crebrf, Crebzf, Creld2, Cstf1, Cstf2t, Ctc1, Ctdsp1, Ctdsp2, Ctps1, Ctsl, Cul2, Cxcl12, Cxhxorf38, Cxxc1, Cyp1a1, Cyp1a2,
Cyp2j10, Cyp4a1, Cyp4v3, Cyp51, Cyp7a1, Cyth1, Dab1, Dapk1, Dapk2, Dbp, Dbt, Dcaf13, Dcaf6, Dclre1a, Ddhd2, Ddx21, Ddx39b, Ddx50, Ddx52, Ddx60, Depdc7, Deptor, Desi2, Dgat1, Dglucy,
Dhdds, Dhrs3, Dhx30, Dhx35, Dhx36, Dipk1c, Dnajb2, Dnajb4, Dnajc11, Dnajc12, Dnajc5, Dnajc7, Dnph1, Dock5, Dock6, Dpysl2, Drgx, Dscc1, Dsg2, Dstl1, Dtx4, Dusp6, Dvl1, Eci1, Eci3,
Ecpas, Ect2, Edem1, Edil3, Eef2k, Eepd1, Efna1, Efna5, Egr1, Ehmt2, Eid2b, Eif1-ps3, Eif1ad, Eif2b2, Eif2b3, Eif4e3, Eif5b, Elapor1, Elavl1, Ell2, Elmo3, Eloa, Eloc, Emc3, Emc6,
Emcn, Enpp2, Entpd4, Entpd5, Eny2, Eola1, Epb41, Epm2aip1, Eppk1, Ercc8, Erg28, Erlin2, Esf1, Esrra, Esrrg, Ess2, Etfrf1, Ethe1, Evi2b, Evi5, Evl, Exoc8, Exosc5, Exph5, Extl1,
Fabp12, Fads1, Fads2, Fam110c, Fam117a, Fam149a, Fam171a1, Fam216a, Fam89a, Fastkd2, Faxdc2, Fbxl17l1, Fbxl6, Fbxo15, Fbxo21, Fbxo30, Fbxo5, Fbxo8, Fbxo9, Fbxw2, Fcer1g, Fcgr1a, Fchsd2, Fdft1, Fdps,
Fem1a, Fga, Fgf1, Fgfr2, Fgr, Fitm2, Fkbp5, Fkbpl, Flad1, Flot1, Fmo2, Fmo3, Fndc3a, Fnip2, Foxa2, Foxp1, Foxred1, Fxyd2, Fyb1, Fyn, Fzd6, Fzr1, Gadd45b, Gadd45g, Galm,
Gapvd1, Gart, Gas6, Gask1b, Gbp2, Gbp7, Gck, Gclc, Gclm, Gemin4, Ggta1, Ghitm, Ghrl, Gimap5, Gkap1, Glod4, Glrx5, Gls2, Glt8d1, Glyat, Glyatl2, Gmcl1, Gmps, Gnb5, Gnl2,
Gnmt, Gnpnat1, Golm1, Gorab, Got1, Gpat4, Gpatch4, Gpcpd1, Gpd1l, Gphn, Gprc5c, Gps1, Gpsm3, Gpt, Grb14, Grem2, Gsap, Gstm4, Gstt2, Gtf2f1, Gtf3c3, Gucd1, Gucy1b2, Gypc, Gzma,
H1f0, H6pd, Hagh, Hao2, Hccs, Hdac2, Hddc2, Hddc3, Hdgfl3, Hdhd3, Heca, Herc3, Hes6, Higd1a, Hip1, Hltf, Hmgcs1, Hmox1, Hnf1a, Hnrnpa2b1, Hnrnpd, Hnrnpdl, Hnrnpll, Hnrnpm, Hpgds,
Hs2st1, Hsd17b2, Hsdl2, Hspa1a, Hspa4, Hyi, Hykk, Hyls1, Ibtk, Icam2, Id1, Id4, Idh3a, Idh3g, Idi1, Ifi35, Ifi44, Ifit2, Ifit3, Ifitm1, Ifnar2, Ift140, Ift54, Iftap, Igf2bp3,
Igip, Igtp, Il2rb, Il2rg, Il33, Inhba, Ino80c, Irf2bp2, Irf6, Isca1, Isg15, Islr, Isoc2b, Itga9, Itgae, Itgal, Itgb5, Itpa, Itpr1, Itsn1, Ivns1abp, Jchain, Jpt2, Kank1, Kbtbd4,
Kcnj8, Kctd5, Kdm5c, Keap1, Kgd4, Khdrbs3, Khnyn, Kiaa0232, Kif13a, Kif16b, Kif21a, Klc4, Klf12, Klf6, Klhl24, Klhl25, Klhl7, Klkb1, Kmo, Kmt5a, Kng2, Krt10, Krt79, L3hypdh, L3mbtl2,
Lama3, Lamc1, Lamtor3, Lap3, Laptm5, Larp1b, Lasp1, Lclat1, Lcp1, Lcp2, Ldhb, Ldlr, Lenep, Leo1, Leprot, Letm1, Lgals3bp, Lgals8, Lgals9, Lgalsl, Lilra5, Limk2, Lims1, Lims2, Lin7a,
Lipa, Lix1l, Lmbr1, Lmo4, LOC100361067, LOC100366216, LOC100909491, LOC100909928, LOC100910973, LOC100912167, LOC102546432, LOC102546572, LOC102546992, LOC102547700, LOC102549726, LOC102550246, LOC102550824, LOC102551991, LOC102554026, LOC500013, LOC501038, Lpin1, Lrat, Lrig1, Lrrc42,
Lrrfip1, Lsr, Lss, Ltv1, Lurap1l, Ly86, Lyrm9, Lyst, Macir, Maf1, Maged2, Magi3, Man1a2, Manba, Manea, Manf, Map3k12, Mapk6, Mapkapk2, Mapre3, Mars1, Mbnl2, Mbnl3, Mbp, MCHM2,
Mcm4, Mcm6, Mcrip2, Mcts2, Mdh1, Med21, Med29, Mef2d, Mest, Mff, Mgam, Mgat4b, Mical2, Mid1ip1, Mief2, Mif4gd, Miga2, Mink1, Mknk1, Mknk2, Mlxipl, Mlycd, Mmp15, Mmp16, Mmrn2,
Morc4, Mpdz, Mphosph6, Mpv17l2, Mrm3, Mrpl12, Mrpl3, Mrpl47, Mrpl49, Mrps18a, Mrps2, Mrps31, Mrps34, Mrps35, Mrs2, Msh3, Msi2, Msmo1, Msn, Mta1, Mtch2, Mthfd1, Mthfr, Mtmr7, Mtpap,
Mtpn, Mtx3, Mx1, Mx2, Myc, Myo18a, Myo1b, Myo5b, Mysm1, Naa20, Naa30, Naa40, Nadk2, Nampt, Nap1l1, Nap1l4, Nat8, Nat8f4, Nat8f5, Nav2, Ncald, Nceh1, Ndst1, Ndufa5, Ndufaf4,
Nectin2, Net1, Neu2, Nfe2, Nfib, Cbfb, Nfyb, Nherf1, Nifk, Nim1k, Nip7, Nipa2, Nmi, Nmrk1, Nnmt, Noc2l, Nolc1, Nploc4, Nprl2, Nqo2, Nr0b2, Nr1d2, Nrep, Nsdhl, Ntmt1, Ntng1,
Nudt13, Nudt3, Nufip1, Oaf, Oas1a, Oasl2, Oaz2, Ociad2, Onecut2, Orc4, Os9, Osgin1, Ost4, Otud6b, Oxld1, Oxnad1, P2rx7, P2ry1, P2ry14, Pabpc1l2a, Pacsin2, Pak1ip1, Palmd, Pals2, Pamr1,
Pank2, Paqr7, Parl, Parp14, Pawr, Paxip1, Pbrm1, Pcmt1, Pcnx4, Pcsk6, Pcsk9, Pdcd4, Pdcl1-ps1, Pdcl3, Pdia4, Pdia5, Pdk4, Pdlim1, Pdp2, Pdrg1, Pds5b, Pdzd8, Pelo, Per2, Pex11a,
Pex14, Pex16, Pex3, Pex39, PGAME1, Pgap2, Phb2, Phf20, Phkb, Phldb2, Phlpp1, Phtf1, Phtf2, Pi4k2a, Pigu, Pigy, Pik3ap1, Pitpnb, Pitpnc1, Pla2g12a, Pla2g4a, Plaa, Plau, Plcb1, Plcxd2,
Pld4, Plek, Plekhf1, Plin2, Plin5, Plpbp, Pls1, Plxna2, Plxnb2, Pmepa1, Pmm1, Pnisr, Pnkd, Pnn, Pno1, Pnpla3, Pnpo, Podxl2, Pofut2, Pogk, Poglut3, Pola1, Pold3, Polg2, Polr1c,
Polr2d, Polr3a, Polrmt, Pop4, Poteml2, Ppara, Ppargc1a, Ppcs, Ppdpf, Ppfibp2, Ppid, Ppif, Ppil4, Ppl, Ppm1b, Ppm1k, Ppm1l, Ppp1r26, Ppp1r27, Ppp2ca, Ppp2r2d, Ppp4r2, Pptc7, Prdm10, Prelid3b,
Prelp, Prim1, Prkaa1, Prkaa2, Prkar2a, Prkcb, Prkd3, Prmt9, Prodh1, Proser1, Prss23, Prune2, Prxl2c, Psd3, Psip1, Psmd12, Psmd9, Pspc1, Pstk, Ptbp3, Ptdss2, Ptger3, Ptgfr, Ptgs1, Ptn,
Ptpa, Ptpdc1, Ptpn21, Ptpn6, Ptprf, Pttg1, Pttg1ip, Pum2, Pxmp4, Pxylp1, Pycard, Qrich1, Qrsl1, Rab5if, Rabep1, Rac2, Rad17, Ralgps2, Ranbp6, Rangrf, Rasd2, Rasgrp2, Rb1, Rbm48, Rbm4b,
Rbms3, Rbmxl1, Rbp7, Rcbtb1, Rcbtb2, Rchy1, Rdh10, Rdh14, Rdx, Relch, Rell1, Reps2, Retreg1, RGD1559600, Rgs3, Rhobtb1, Rhof, Rig1, Rin2, Rnf126, Rnf141, Rnf170, Rnf39, Rnf4, Rnf41,
Rnf6, Rnf8, Rnmt, Rock2, Rpn1, Rpp38, Rpp40, RPS4L, Rps6ka3, Rrbp1, Rrp12, Rrp1b, Rtn4, Rtp3, Rtp4, Rusc2, Rwdd3, S100a11, S100a9, S100pbp, Samd9l2, Sardh, Sbk1, Scap, Scly,
Scnm1, Scrn3, Sdc1, Sdc2, Sds, Sdsl, Sec22b, Selenos, Senp7, Sephs1, Sephs2, Serpinb6b, Serpinb9, Serpine2, Serpinh1, Sert1, Sf3b1, Sh2d4a, Sh3bgrl2, Sh3bgrl3, Sh3bp5, Sh3d19, Sh3gl3, Sh3rf1, Sh3yl1,
Shank2, Shcbp1, Shisa5, Shld2, Sirpa, Sirt7, Skap2, Slain2, Slc11a2, Slc13a4, Slc15a3, Slc16a1, Slc16a10, Slc16a12, Slc16a6, Slc16a7, Slc17a2, Mtx1, Slc19a2, Slc1a2, Slc22a4, Slc22a5, Slc25a11, Slc25a15, Slc25a23,
Slc25a29, Slc25a32, Slc25a46, Slc29a1, Slc30a10, Slc30a7, Slc35d2, Slc35f6, Slc39a8, Slc41a3, Slc44a1, Slc49a4, Slc6a13, Slc6a6, Slc6a9, Slc7a2, Slc7a7, Slc8a1, Slc9a9, Slco1b2, Slco2a1, Slfn5, Sltm, Smagp, Smap2,
Smc6, Smim20, Smim22, Smim26, Smim7, Smlr1, Smn1, Smoc1, Snap23, Snx11, Snx25, Son, Sorbs2, Sord, Sos1, Sox4, Sox7, Spart, Spats2l, Spg21, Spidr, Spon2, Spring1, Spsb1, Spsb3,
Sptan1, Sptssa, Srsf2, Srsf5, Srxn1, Ssbp3, St3gal1, St3gal6, St6galnac4, Stard13, Stard4, Stard7, Stat1, Stau2, Stbd1, Stim2, Stk10, Stn1, Suds3, Dst, Supv3l1, Sync, Sys1, Tada2b, Taf11l1,
Taf1b, Tardbp, Tars1, Tatdn2, Tbc1d15, Tbc1d23, Tbc1d7, Tbl1x, Tbl3, Tbrg4, Tc2n, Tcea3, Tcerg1, Tcf7l2, TCPM1, Tdg, Tdrd7, Tef, Tent5a, Tfcp2, Tgfbr2, Tgif1, Tgm2, Tgoln2, Thap7,
Them4, Thnsl1, Thoc5, Thrb, Cd7, Timeless, Timm10, Timm17a, Timm21, Timm8a1, Timm8b, Timm9, Tkfc, Tlr2, Tm2d2, Tmcc3, Tmed3, Tmed5, Tmem106a, Tmem120a, Tmem126a, Tmem127, Tmem140, Tmem141, Tmem150a,
Tmem161b, Tmem168, Tmem184c, Tmem218, Tmem263, Tmem43, Tmem47, Tmem86a, Tmpo, Tmtc1, Tmx4, Tnfaip1, Tnfaip8l1, Tollip, Tom1l2, Tomm20, Tomm5, Tomm70, Tor3a, Tp53i13, Tpm4, Tppp, Tra2a, Traf6, Trappc10,
Trappc5, Trim26, TRIM30E-PS1, Trim36, Trim47, Trio, Trmt6, Trmt61a, Trub1, Tsku, Tspyl4, Tstd3, Ttc1, Ttc3, Ttpal, Tubb4b, Tubb5, Tulp3, Tut4, Twnk, Txndc16, Tyk2, Tyw1, Tyw3, U2af1,
Uap1l1, Uba6, Ubac1, Ube2b, Ube2f, Ube2g2, Ube2h, Ube2j2, Ubfd1, Ublcp1, Ubxn2a, Ufd1, Ugdh, Ugp2, Ugt2b34, Unc5cl, Upf2, Upp1, Uqcc1, Uqcc4, Usf3, Usp46, Usp9x, Utp15, Vamp4,
Vangl1, Vars2, Vasn, Veph1, Vipas39, Vps13b, Vps18, Vwa8, Washc4, Wasl, Wdr26, Wdr43, Wdr82, Wipf1, Wrn, Wtap, Wwc1, Xbp1, Xiap, Xkr8, Xpo4, Xrcc6, Xtbd1, Xylb, Yars2,
Yeats4, Zbtb2, Zbtb42, Zbtb48, Zc3h11a, Zdhhc23, Zdhhc7, Zfand2a, Zfand3, Zfp260, Zfp354a, Zfp36l1, Zfp467, Zfp612, Zfp622, Zfp655, Zfp672, Zfp68, Zfp704, Zfp770, Zfp780b, Zfp800, Zfp955a, Zfpm1, Zhx2,
Zkscan1, Zkscan3, Zkscan5, Znhit3, Znrd2, Zswim7
